# LJP009 A375 24H-CGP-60474-0.04

Organism: Homo sapiens
Source: Enrichr library LINCS L1000 Chem Pert
Set type: genes differentially expressed after treatment with a drug or compound
Resource: https://clue.io/

Up-regulated or higher (149):
- F3 (coagulation factor III, tissue factor)
- CDKN1A (cyclin dependent kinase inhibitor 1A)
- P4HTM (prolyl 4-hydroxylase, transmembrane)
- TOMM34 (translocase of outer mitochondrial membrane 34)
- CD47 (CD47 molecule)
- PLAC8 (placenta associated 8)
- CLTB (clathrin light chain B)
- ORAI2 (ORAI calcium release-activated calcium modulator 2)
- TIPARP (TCDD inducible poly(ADP-ribose) polymerase)
- HMOX1 (heme oxygenase 1)
- MSN (moesin)
- FLNA (filamin A)
- REG1A (regenerating family member 1 alpha)
- BTG2 (BTG anti-proliferation factor 2)
- COLEC12 (collectin subfamily member 12)
- CDKN1C (cyclin dependent kinase inhibitor 1C)
- FAM131A (family with sequence similarity 131 member A)
- FHL2 (four and a half LIM domains 2)
- CD93 (CD93 molecule)
- G0S2 (G0/G1 switch 2)
- GBP1 (guanylate binding protein 1)
- GUK1 (guanylate kinase 1)
- LOC283683 (uncharacterized LOC283683)
- CXCL10 (C-X-C motif chemokine ligand 10)
- EEF1A2 (eukaryotic translation elongation factor 1 alpha 2)
- ANKRD10 (ankyrin repeat domain 10)
- NR4A1 (nuclear receptor subfamily 4 group A member 1)
- PRKCB (protein kinase C beta)
- EGR3 (early growth response 3)
- LY86 (lymphocyte antigen 86)
- DMTF1 (cyclin D binding myb like transcription factor 1)
- SHTN1 (shootin 1)
- RNMT (RNA guanine-7 methyltransferase)
- JUNB (JunB proto-oncogene, AP-1 transcription factor subunit)
- RPL36 (ribosomal protein L36)
- PLA2G2A (phospholipase A2 group IIA)
- UCP2 (uncoupling protein 2)
- ALDH5A1 (aldehyde dehydrogenase 5 family member A1)
- MDFIC (MyoD family inhibitor domain containing)
- KDM4B (lysine demethylase 4B)
- CD48 (CD48 molecule)
- PDZK1 (PDZ domain containing 1)
- FOSL1 (FOS like 1, AP-1 transcription factor subunit)
- ELL2 (elongation factor for RNA polymerase II 2)
- MAMLD1 (mastermind like domain containing 1)
- MINDY1 (MINDY lysine 48 deubiquitinase 1)
- DUSP5 (dual specificity phosphatase 5)
- TRH (thyrotropin releasing hormone)
- HSPB8 (heat shock protein family B (small) member 8)
- VPS28 (VPS28 subunit of ESCRT-I)
- CPVL (carboxypeptidase vitellogenic like)
- PDK4 (pyruvate dehydrogenase kinase 4)
- TPD52 (tumor protein D52)
- ICAM3 (intercellular adhesion molecule 3)
- ADAMTS1 (ADAM metallopeptidase with thrombospondin type 1 motif 1)
- COPS7A (COP9 signalosome subunit 7A)
- AQP1 (aquaporin 1 (Colton blood group))
- CXCL9 (C-X-C motif chemokine ligand 9)
- ESR1 (estrogen receptor 1)
- HMGN5 (high mobility group nucleosome binding domain 5)
- STC1 (stanniocalcin 1)
- GPX3 (glutathione peroxidase 3)
- LGALS2 (galectin 2)
- XAF1 (XIAP associated factor 1)
- RAI2 (retinoic acid induced 2)
- IER3 (immediate early response 3)
- SLC6A12 (solute carrier family 6 member 12)
- STIMATE (STIM activating enhancer)
- IL6ST (interleukin 6 cytokine family signal transducer)
- TFF3 (trefoil factor 3)
- IGFBP2 (insulin like growth factor binding protein 2)
- CCL8 (C-C motif chemokine ligand 8)
- ZMAT3 (zinc finger matrin-type 3)
- COXFA4L2 (cytochrome c oxidase hypoxia associated subunit FA4L2)
- MDM2 (MDM2 proto-oncogene)
- CPE (carboxypeptidase E)
- JUND (JunD proto-oncogene, AP-1 transcription factor subunit)
- TFF1 (trefoil factor 1)
- MICB (MHC class I polypeptide-related sequence B)
- ARPP19 (cAMP regulated phosphoprotein 19)
- PNMA1 (PNMA family member 1)
- SOX17 (SRY-box transcription factor 17)
- NELL2 (neural EGFL like 2)
- MMP9 (matrix metallopeptidase 9)
- FJX1 (four-jointed box kinase 1)
- BHMT2 (betaine--homocysteine S-methyltransferase 2)
- SLC1A3 (solute carrier family 1 member 3)
- ATF3 (activating transcription factor 3)
- PTGS1 (prostaglandin-endoperoxide synthase 1)
- CKB (creatine kinase B)
- LYN (LYN proto-oncogene, Src family tyrosine kinase)
- GAB2 (GRB2 associated binding protein 2)
- GSTM3 (glutathione S-transferase mu 3)
- PRDX4 (peroxiredoxin 4)
- BHLHE40 (basic helix-loop-helix family member e40)
- ZNF468 (zinc finger protein 468)
- FLRT2 (fibronectin leucine rich transmembrane protein 2)
- H2BC5 (H2B clustered histone 5)
- CYP2B7P (cytochrome P450 family 2 subfamily B member 7, pseudogene)
- CCN1 (cellular communication network factor 1)
- LAMP5 (lysosome associated membrane protein 5)
- TENT5A (terminal nucleotidyltransferase 5A)
- GADD45A (growth arrest and DNA damage inducible alpha)
- TRIO (trio Rho guanine nucleotide exchange factor)
- WT1 (WT1 transcription factor)
- TBC1D9 (TBC1 domain family member 9)
- RHOC (ras homolog family member C)
- DUSP14 (dual specificity phosphatase 14)
- HLA-DOB (major histocompatibility complex, class II, DO beta)
- NUCB1 (nucleobindin 1)
- SELENOP (selenoprotein P)
- TYROBP (transmembrane immune signaling adaptor TYROBP)
- SDC2 (syndecan 2)
- SCML1 (Scm polycomb group protein like 1)
- HLA-DPA1 (major histocompatibility complex, class II, DP alpha 1)
- CD320 (CD320 molecule)
- NMT2 (N-myristoyltransferase 2)
- RGS5 (regulator of G protein signaling 5)
- CFI (complement factor I)
- NR4A2 (nuclear receptor subfamily 4 group A member 2)
- IGF1 (insulin like growth factor 1)
- RETREG1 (reticulophagy regulator 1)
- ALDH1A2 (aldehyde dehydrogenase 1 family member A2)
- KLF2 (KLF transcription factor 2)
- ITM2A (integral membrane protein 2A)
- FOSB (FosB proto-oncogene, AP-1 transcription factor subunit)
- IFITM1 (interferon induced transmembrane protein 1)
- SORD (sorbitol dehydrogenase)
- EGR2 (early growth response 2)
- FOLR1 (folate receptor alpha)
- AOX1 (aldehyde oxidase 1)
- GNAL (G protein subunit alpha L)
- HERC5 (HECT and RLD domain containing E3 ubiquitin protein ligase 5)
- TSPAN1 (tetraspanin 1)
- ENPEP (glutamyl aminopeptidase)
- FCER1G (Fc epsilon receptor Ig)
- GUCY1B1 (guanylate cyclase 1 soluble subunit beta 1)
- RBP1 (retinol binding protein 1)
- AMOTL2 (angiomotin like 2)
- EMP3 (epithelial membrane protein 3 (MAM blood group))
- H2BC12 (H2B clustered histone 12)
- EPHX1 (epoxide hydrolase 1)
- EGR1 (early growth response 1)
- AMFR (autocrine motility factor receptor)
- DRAP1 (DR1 associated protein 1)
- KDELR1 (KDEL endoplasmic reticulum protein retention receptor 1)
- H1-2 (H1.2 linker histone, cluster member)
- CDKN2C (cyclin dependent kinase inhibitor 2C)
- FAM171A1 (family with sequence similarity 171 member A1)

Down-regulated or lower (102):
- ACSL3 (acyl-CoA synthetase long chain family member 3)
- AMIGO2 (adhesion molecule with Ig like domain 2)
- APOD (apolipoprotein D)
- ASXL2 (ASXL transcriptional regulator 2)
- ATP1B1 (ATPase Na+/K+ transporting subunit beta 1)
- CALML5 (calmodulin like 5)
- CCNA2 (cyclin A2)
- CCNB2 (cyclin B2)
- CCNF (cyclin F)
- CD24 (CD24 molecule)
- CD36 (CD36 molecule (CD36 blood group))
- CD9 (CD9 molecule)
- CDC20 (cell division cycle 20)
- CDC25B (cell division cycle 25B)
- CEACAM1 (CEA cell adhesion molecule 1)
- CEACAM5 (CEA cell adhesion molecule 5)
- CEMIP2 (cell migration inducing hyaluronidase 2)
- CEP15 (centrosomal protein 15)
- CPA3 (carboxypeptidase A3)
- CST7 (cystatin F)
- CTBP2 (C-terminal binding protein 2)
- CTSH (cathepsin H)
- DCN (decorin)
- DDIT4 (DNA damage inducible transcript 4)
- DEK (DEK proto-oncogene)
- DKK3 (dickkopf Wnt signaling pathway inhibitor 3)
- DPYSL2 (dihydropyrimidinase like 2)
- ELF5 (E74 like ETS transcription factor 5)
- FASTKD5 (FASTK mitochondrial RNA regulator 5)
- FERMT1 (FERM domain containing kindlin 1)
- FGB (fibrinogen beta chain)
- FGG (fibrinogen gamma chain)
- GABRP (gamma-aminobutyric acid type A receptor subunit pi)
- GINS1 (GINS complex subunit 1)
- GLRX (glutaredoxin)
- GPATCH8 (G-patch domain containing 8)
- GPSM2 (G protein signaling modulator 2)
- GPX2 (glutathione peroxidase 2)
- H1-0 (H1.0 linker histone)
- HELLS (helicase, lymphoid specific)
- HK1 (hexokinase 1)
- HOPX (HOP homeobox)
- HPGD (15-hydroxyprostaglandin dehydrogenase)
- HSD17B2 (hydroxysteroid 17-beta dehydrogenase 2)
- HSPA8 (heat shock protein family A (Hsp70) member 8)
- IDH3B (isocitrate dehydrogenase (NAD(+)) 3 non-catalytic subunit beta)
- IDI1 (isopentenyl-diphosphate delta isomerase 1)
- IGL (immunoglobulin lambda locus)
- JCHAIN (joining chain of multimeric IgA and IgM)
- KLF5 (KLF transcription factor 5)
- MELK (maternal embryonic leucine zipper kinase)
- MMP12 (matrix metallopeptidase 12)
- MYBPC1 (myosin binding protein C1)
- NAV2 (neuron navigator 2)
- NEBL (nebulette)
- NEDD9 (neural precursor cell expressed, developmentally down-regulated 9)
- NFIB (nuclear factor I B)
- NOP56 (NOP56 ribonucleoprotein)
- NRN1 (neuritin 1)
- PCNA (proliferating cell nuclear antigen)
- PKP1 (plakophilin 1)
- PLIN2 (perilipin 2)
- PLK1 (polo like kinase 1)
- POSTN (periostin)
- PPP2R3C (protein phosphatase 2 regulatory subunit B''gamma)
- PPP3CA (protein phosphatase 3 catalytic subunit alpha)
- PSCA (prostate stem cell antigen)
- PSMG1 (proteasome assembly chaperone 1)
- PTPN12 (protein tyrosine phosphatase non-receptor type 12)
- RAB15 (RAB15, member RAS oncogene family)
- RASSF2 (Ras association domain family member 2)
- RFC3 (replication factor C subunit 3)
- S100A7 (S100 calcium binding protein A7)
- S100A9 (S100 calcium binding protein A9)
- S100P (S100 calcium binding protein P)
- SCRG1 (stimulator of chondrogenesis 1)
- SDC1 (syndecan 1)
- SLC12A2 (solute carrier family 12 member 2)
- SLC5A3 (solute carrier family 5 member 3)
- SMARCA5 (SNF2 related chromatin remodeling ATPase 5)
- SNRPB2 (small nuclear ribonucleoprotein polypeptide B2)
- SPARC (secreted protein acidic and cysteine rich)
- SPINK1 (serine peptidase inhibitor Kazal type 1)
- SPOCK1 (SPARC (osteonectin), cwcv and kazal like domains proteoglycan 1)
- SPRR3 (small proline rich protein 3)
- SYNCRIP (synaptotagmin binding cytoplasmic RNA interacting protein)
- TLR4 (toll like receptor 4)
- TMEM97 (transmembrane protein 97)
- TMX4 (thioredoxin related transmembrane protein 4)
- TNS3 (tensin 3)
- TOP2A (DNA topoisomerase II alpha)
- TOP2B (DNA topoisomerase II beta)
- TUBB3 (tubulin beta 3 class III)
- TUBB4B (tubulin beta 4B class IVb)
- TXLNA (taxilin alpha)
- TYRP1 (tyrosinase related protein 1)
- UBAP2 (ubiquitin associated protein 2)
- UBE2C (ubiquitin conjugating enzyme E2 C)
- UGP2 (UDP-glucose pyrophosphorylase 2)
- VCAN (versican)
- VGLL4 (vestigial like family member 4)
- ZMYM2 (zinc finger MYM-type containing 2)
